Organism: Homo sapiens
Source: Harmonizome dataset LINCS L1000 CMAP CRISPR Knockout Consensus Signatures
Set type: gene perturbation
Association: gene-gene associations by differential expression of gene A following perturbation of gene B
Measurement: gene expression by L1000 assay

Increased expression (250):
IFI27, IFIT1, IFI44L, ISG15, MX1, IFI44, BST2, IFIT3, IFI6, MNAT1, OAS2, CRABP2, SERPINB5, IRF7, CXCL14, MX2, HERC6, SFN, KRT5, OAS3, ARPP19, LAMP3, KRT6A, S100A2, SPRR1B,
USP18, HERC5, ADI1, SERPINB2, TACSTD2, OAS1, KRT6B, ACTA2, CCNA2, KIF2C, CCN2, SDC1, S100A8, IFI35, KRT13, HLA-B, MEF2C, SPRR2B, RIGI, IFITM1, S100A7, GUSBP3, IFIT5, S100A14, SPRR1A,
HPGD, RSAD2, TICAM1, SP110, RAB25, EMP2, ANXA3, SLC6A14, IRF9, FLNA, DDX60, B3GNT2, FLRT3, RHCG, LY6E, PALLD, MN1, SLC2A10, KRT14, SLIT2, DACH1, IFIH1, MEF2A, SPRR3, HOXC6,
GATM, DSP, SIX1, SERPINB1, TRIM22, CRIP1, IMPA2, SAMD9, CASP7, GNAS, EFHD1, HLA-DRA, PPP1R3C, TGFBR3, SRC, KRT15, DKK1, IFITM2, GREM1, HOPX, PAPSS2, PTPN13, CLIC5, TNNC1, IGFBP2,
WIF1, RBMS1, CX3CL1, CRCT1, CRK, NEK7, CD74, CXCR4, NPEPL1, KLF6, COMP, DLST, HLA-F, FCHSD2, TPBG, CASP2, KCNJ15, OASL, PDGFC, TPM2, CHST15, UBXN7, LMO2, GATA6, SERPINB8,
LYZ, ATAD2, COL14A1, HBEGF, SLIT1, IFITM3, DCK, OXA1L, AMIGO2, SLC39A4, DKK3, C7, TNC, GALNT6, NELL1, CLDND1, DCAF10, CDCA4, DRAM1, PIP5K1A, FOXC1, TYRP1, C19orf53, LAMP5, WASF1,
GMDS, PLN, EEF1A2, CFD, FBLN5, SH3YL1, STX3, S100A4, KCNK2, HMOX1, MED6, KRT16, FABP4, NEBL, DAAM1, LRP5, IVL, CTSC, AMOTL2, ISG20, ZBED2, FAS, IARS2, MYD88, EIF1AY,
S100A10, CHMP5, ZFHX4, PCLAF, DNAJC1, MFAP4, DEFB1, MICA, BAX, ECM1, RSL1D1, FGFBP1, ARPP21, HAS2, PPID, TDP1, SYNJ2BP, ZKSCAN1, DUSP7, LTBP1, LPP, RGCC, MOXD1, CLNS1A, FXYD3,
LYPD3, MSMO1, IL33R, INHBA, PNO1, SPINK5, CTSZ, RPP14, SULT1C2, VCL, GPSM2, PSME1, DFFA, EIF2S3, RAB38, ALDOB, HLA-E, TRPS1, TNNI1, KLK5, PDGFRA, JPT1, FBP1, RHOBTB1, ARPC3,
CDH5, APH1A, AQP1, CD69, MARCHF7, G3BP1, ADAM19, DNAJA1, PAK1, AMDHD2, H1-0, UBR7, CD164, SMAD6, TDRD7, TBX3, JUP, H1-10, ARHGAP32, PMEPA1, HNRNPA0, MST1R, RHOD, NIP7, MAB21L2

Decreased expression (249):
CHP1, IRS2, BASP1, LTF, RTN1, IKZF1, NNMT, NID2, DLK1, ELOVL5, RELB, TMX4, SNAP25, SERPINA1, NFKBIE, NAMPT, DHDDS, TMEM158, SLC26A2, ABCC4, FGB, H1-2, CP, FGG, MAN1C1,
STEAP3, WT1, CHST2, PRKAR2B, CPM, MARCKS, PRKACB, GAL, NPTX2, ZNF331, LEF1, BEX3, SLC38A1, TDO2, SERINC5, EDEM1, MSMB, PCSK1, MICAL2, APMAP, BEX1, GALNT7, VEGFA, IL32, TADA2A,
NLRP2, DKFZP586I1420, MAOA, NUDT11, FYB1, ZNF432, CASP10, KLF9, CPS1, CYP1B1, OPN3, PRUNE2, COL1A2, NTS, SCG5, FGA, PIR, STAP2, FTH1, PAEP, CHGB, CEBPA, C3, FGL2, GALC,
UPF3A, PIK3CB, GSDME, CYBB, H2AX, CDKN2C, FOXO1, SLPI, GSPT2, PLOD2, CLEC7A, SIDT2, KCNJ16, FPR1, NAP1L3, PFKFB3, PYGB, IGFBP1, SRD5A1, PLA2G2A, GPRC5B, ANKRD10, FABP7, CD4, CXCL13,
PDE1A, PDCD4, CHI3L1, ODC1, PIK3R1, RBL2, NFE2L3, BHLHE41, SLC26A3, APOC1, CCL4, GLA, ZBTB18, SCD, F3, NOTCH2NLA, CNPY3, SPON1, CDH1, TGFBI, P3H2, TIMP4, TGOLN2, APBA2, CD14,
MAGEA3, KCND3, RABGAP1L, GAS7, FCGBP, HMGCS2, TENM1, FASN, PON2, ADAM22, ETFB, TARP, GZMK, NLGN4X, BIRC3, ZBTB38, TCEAL9, CRISP3, SOD2, RBPMS, SLC24A3, OLFM1, CXCL9, SNAP91, DYSF,
POSTN, LAPTM4B, NAP1L2, GAP43, ABCC10, CEACAM7, VPS35L, GPM6B, PDE9A, NMT2, UBL3, CSGALNACT1, AKR1B1, CRMP1, ADGRG2, ARB2A, QPCT, AQP8, FCN1, PDZD8, MUC1, DNMT3B, VAMP1, FPR3, SLC19A3,
TLR4, MAGEH1, CROCCP2, AHSG, ZBTB35, NMB, TERF1, EGR2, RSBN1, GDF3, SLC1A3, ABCG2, UCHL1, ITIH2, IL20RA, ADCY1, CREBL2, GCLC, PTP4A2, MTARC1, MS4A12, SMARCA1, TCF7, HAUS2, CHI3L2,
SLC25A14, CD38, SPA17, TAL1, CTH, BTBD3, AQP9, SGCG, FAM13A, PER2, PIGZ, RERE, CLGN, IGFBP4, SLC7A7, EPHX2, RIN2, BMP2, KLHL21, DDIT3, S100B, EFHC2, IGSF6, HCRT, PRTN3,
APOB, STMN2, APLNR, ENTPD6, PPP1R2, NEFM, THUMPD1, LIN28A, PDE4D, TOP2B, NANS, GRB7, CHD7, COL6A1, PLBD1, SPAG1, TRPM4, PLA2G7, RCBTB2, GOLM1, NPTXR, ALOX5, GPRASP1, TUT7

Gene set: SLC7A9
solute carrier family 7 (amino acid transporter light chain, bo,+ system), member 9. This gene encodes a protein that belongs to a family of light subunits of amino acid transporters. This protein plays a role in the high-affinity and sodium-independent transport of cystine and neutral and dibasic amino acids, and appears to function in the reabsorption of cystine in the kidney tubule. Mutations in this gene cause non-type I cystinuria, a disease that leads to cystine stones in the urinary system due to impaired transport of cystine and dibasic amino acids. Alternate transcript variants, which encode the same protein, have been found for this gene. [provided by RefSeq, Jul 2011] (NCBI Entrez Gene Database, 11136)
Link: https://ncbi.nlm.nih.gov/gene/11136
